JNK-9L
Homo sapiens, Enrichr library LINCS L1000 Chem Pert Consensus Sigs

Set type: genes differentially expressed after treatment with a drug or compound
Resource: https://maayanlab.cloud/sigcom-lincs/#/Download

Up-regulated or higher (244):
ABCC4, ABLIM3, ACADM, ACOT7, ACP6, ADCY3, ADIRF, ADO, AGT, AHCY, AHCYL1, AIDA, AKR7A3, AKT3, ALCAM, ALDH1A3, ALDH3A2, ALDH5A1, ANKRD10, ANXA5, AP1S2, APEH, APLP2, APOLD1, AREG,
ARPC1A, ASAP2, ASCL1, ATP5F1D, ATP6V0E2, AXL, BCR, BEX3, BEX4, BHLHE40, BMP2, BOP1, BTBD2, BZW1, CARS2, CCDC85B, CCN2, CCND1, CD302, CD36, CD93, CDC42BPB, CDCP1, CELSR1, CIAPIN1,
CKB, CNN3, COASY, COL6A3, CPE, CRIP2, CTTN, CXCL1, CXCL8, CYB561, DALRD3, DCAF10, DDX41, DGAT1, DPYSL3, DRAP1, DVL1, ECM1, EGR2, EGR3, EHBP1L1, EIF5A, ELOVL5, EMP1, EMP3,
EPCAM, EREG, ESRP1, F3, FAM120A, FASN, FGFR3, FIS1, FJX1, FKBP10, FLNA, FLNB, FOSB, FOSL1, GAA, GAMT, GASK1B, GATAD1, GDE1, GDF15, GGT1, GLUD2, GNB2, GNG11, GNPDA1,
GPC1, GPM6A, GPX1, GREB1, GSTM3, GUCY1A1, HBEGF, HMGA1, HMGCS2, ICAM3, ID1, IFRD2, IMPACT, IMPDH2, IRAK1, ITGA3, ITGB1BP1, KDELR1, LAMP1, LAPTM4B, LEF1, LGALS3BP, LIF, LPL, LPXN,
LRBA, LTA4H, LTBP3, MAFF, MAGEA3, MAGEA6, MALL, MAN2B1, MBOAT7, MCTP1, ME2, MGAT4B, MICAL2, MLF1, MLPH, MSLN, MSMB, MYBL1, MYH9, MYOF, NADK, NBL1, NDUFA10, NDUFAF3, NDUFS8,
NEBL, NECAB3, NFE2L3, NID1, NQO1, NRGN, NRP1, NSMF, NT5E, OLFML2A, P4HB, PBX3, PDAP1, PDZK1, PEX10, PEX6, PHACTR1, PHLDA1, PHLDA2, PKN1, PLAT, PLPBP, PNKP, PNMA1, PODXL,
POSTN, PPARG, PRAME, PRELID3B, PRKACB, PRKAR2B, PRR7, PTPRN2, PYCR1, RBM3, RBP1, RER1, RGCC, RGS10, RHOC, RIPK2, RNASE6, RNF128, SAMHD1, SATB2, SCG5, SCRIB, SDC4, SDF4, SERPINE2,
SH3BGRL3, SLC25A15, SLC2A4RG, SLC30A9, SLC39A4, SLC39A6, SLC4A4, SLC67A1, SLCO1B3, SNX10, SORD, SPINT1, SRM, SRP72, SRPX, ST14, STEAP1, SUCLG2, TAF10, TFF1, TFPI2, TGFA, TGFB1, THBS1, TM4SF1,
TMEM158, TPD52, TRAF3, TRAP1, TRIB2, TRRAP, TSPAN12, TSPAN3, TSPAN4, TUFM, UBE2E3, UBE2G2, UBE2M, UROS, UTP14A, VWF, WSB2, ZKSCAN1, ZMAT3

Down-regulated or lower (247):
TOB1, CHIC2, LPAR6, DNAJB1, IMP3, DICER1, TMEM41B, SAP30, LXN, ARMCX1, CSRP1, FOXO4, PIAS1, ZHX2, HERPUD1, TTK, NOL11, ZNF586, NRBF2, DEPP1, ENPP2, HBP1, MED23, NKG7, CDC25A,
ZNHIT3, JARID2, POU2AF1, SGK1, ALDH2, JPT1, TUBA4A, DDIT4, INSIG1, NUP85, LGR4, ZNF443, ADA, BACH1, SERPING1, TOB2, DNAJB9, HOXC6, SELENOP, CKS2, MZB1, GTPBP8, PDGFA, PARP2, CASC3,
FZD7, ERBB2, SOX4, BAMBI, BBX, OAS1, TUBD1, CSTA, PIGC, SELENOT, MAPK6, HOXA5, PHIP, JUP, SMPDL3A, DEFB1, ADGRG2, IL1R1, IST1, ZDHHC17, TUBA1A, WASHC4, PIM2, ATP10D, CLK4,
TUFT1, ATP1B1, S100A9, TAF5, AUTS2, GAS1, FAM13B, ATF5, GNLY, AOPEP, GABRE, EFHD1, PMF1, S100A8, IFI44, NCOA2, PPP2R2A, TRIM32, MEIS1, KRT15, CDK17, CITED2, LITAF, CASP3, PCNA,
PLAAT4, AVPI1, RARRES1, TCN1, HMGCS1, ELF1, TMPO, ZNF430, TNFSF10, BTG1, BRD8, BAZ2B, SINHCAF, REEP1, STX7, F13A1, CDKN2AIP, RIN2, TBCC, IFI44L, PPP1R12A, JMJD6, HNMT, RBPMS, COQ8A,
MMP9, DHRS2, MT1X, TBL1X, NAT1, MED21, TMEM50A, SYNM, ADAMDEC1, PROM1, NEK7, CCL19, PIK3R1, PTBP2, CLU, PWP1, SLPI, KANSL2, TGFBR3, UAP1, SLC12A2, ATP9A, DNAJA1, SLC11A2, RAB9A,
HSPA1A, ID2, SEPHS1, PPM1D, KRT14, TFAP2C, C2CD5, NASP, VSNL1, MTF2, COIL, TMX4, FBXO21, CDK7, LGALS3, NEFM, SLC35D1, RBPJ, MX1, DEPTOR, COMMD3, PTGDS, DLK1, SLC31A2, SLC25A4,
AMIGO2, GCNT1, RYBP, CLPX, MEIS2, NET1, TXNIP, CREM, SCGB1D2, HSPH1, CEBPA, CNOT4, ARID4B, RGS2, PNRC1, VOPP1, JCHAIN, HOXC10, CCNG2, NNMT, SC5D, TENT5C, RSRC2, KRT5, EPS15,
GLRX, LYPD3, SOCS1, SLC38A2, S100A7, PELO, NFIL3, APOD, YPEL5, MTUS1, KRT23, VAMP1, SLC30A1, SLC61A1, KIF20A, SIRT1, TSC22D3, KEAP1, TBPL1, POLR1D, CGRRF1, TLE4, BLNK, SLC38A1, ADRB2,
TP63, ST6GAL1, RPP38, MSMO1, IDI1, HOXB7, RGS13, VTCN1, HMGCR, KDM3A, IGFBP5, ISCA1, STAR, NGDN, PLN, KLHDC2, PTCH1, HSPA2, LTF, SQLE, TRIM29, HSPA8
